CPC006 A549 6H-BRD-K92317137-10.0
Homo sapiens, Enrichr library LINCS L1000 Chem Pert

Set type: genes differentially expressed after treatment with a drug or compound
Resource: https://clue.io/

Up-regulated or higher (293):
DBH, ADH5, CHRNA9, SLC35A1, HCG4B, CLU, XK, TKFC, TCTN3, GLUL, CASP1, STIMATE, TBC1D1, CHMP1B, MIA2, CALM3, DCLK1, PPP1CC, APOE, ENSA, PTK2B, AASS, APEH, CFH, ATP2C1,
CEACAM1, CCL25, FGF5, NOP16, DMD, ADAMTS8, GFAP, ARHGAP22, IGFBP1, GRTP1, FCGR2A, GLRX3, ARHGAP28, ACAN, HOXA1, COX7C, FOXC2, CCND1, ANP32A, ZC3H7B, SHTN1, DNMT3L, KIF5C, FBLN1, MRPL11,
ZNF91, CNTN1, GTF2H3, CD300A, CD6, CLDN7, CLEC4M, ETV2, CCHCR1, HSPH1, CST8, GLP2R, ABHD2, SPACA9, CD44, NUSAP1, DCTN5, ARID1A, SLC5A6, ATP1A1, CLTA, ARHGAP33, TAF4, ATPAF2, KIRREL1,
GPR107, NPRL3, USP1, REG1CP, CIZ1, ANXA4, KANSL2, PLPP1, HNF4G, GYPA, APOOL, KNL1, VWA7, CEP68, ZXDB, CPD, DUSP5, ZNF586, BIN2, MAT2A, LAMB4, NAXD, IGLV6-57, NTRK2, CGREF1,
ARL4D, ADCYAP1, CDK12, FSCN1, DCTD, ATP5F1C, JUN, BRAP, AK2, ABCA5, CCNG2, PTN, HCFC2, ZKSCAN5, CBX3, HSP90B1, ABCA6, MNAT1, EN1, MELK, C5, COPZ2, IL1RN, BCR, BCLAF1,
CPA2, CSTF1, PHGDH, ANKRD17, IKBKE, PLCE1, TBXA2R, HEXIM1, EIF3M, FBXL12, BSPRY, CCDC144A, IGHM, OGFOD3, DHPS, C11orf71, CCNE2, H4C4, ABRAXAS2, ATP5F1D, GULP1, CEP72, RHOV, GPR22, COLGALT2,
ITGA4, CAPRIN1, HSD17B11, KLHL21, CEP76, CH25H, NABP1, CCDC59, ATP6V1E1, EPN3, HFE, ADCY2, HDGFL3, AQP1, TRAPPC3, CCR9, PSMB8, CTBP1, KIF17, CHMP4A, HEMK1, ATOSB, PLS1, ADRA2A, BAP1,
CENPI, YJU2, COL14A1, GNAI3, JPT2, TCERG1, CNMD, FBXL6, DICER1, PAX4, MLL4, GABRA3, CYP1A2, PSMD9, DHRS12, HCRT, CDKN1C, ASIC2, CCDC25, EZH2, KLF3-AS1, TLCD3A, APOO, BCKDK, GRN,
MPC2, AP3D1, GABRB3, AKR1B1, MYOZ2, PRKAG2, RITA1, ARHGEF3, UBE2C, CRKL, CCDC22, RENBP, BTBD7, C6orf47, DPYSL4, MTHFD2, CRTAP, ABCB6, CYP46A1, MBNL3, NRG1, HNRNPAB, HLA-C, LAP3, CDC45,
RER1, NKAPD1, LILRB3, ILK, ATP11A, HERC6, SLC25A13, DSN1, ANKRD10, TRAPPC11, TCL6, IKBKB, ERLIN1, ABCA4, C2orf42, TRAM2, GGT5, CD99, FAIM, BIRC2, CCND3, PPARG, ARHGAP19, ARHGAP35, CD84,
PRAF2, DCAF11, RNF167, APBA1, DENND5B, H2BC10, NSMAF, SIRT3, HOMER2, EZH1, PRCP, CDH3, BTN2A2, CYLD, HOXA10, BRS3, CCL11, ELAVL1, EDEM3, NREP, REEP5, CORIN, ZWINT, MAST2, DPM2,
ARL4C, HIGD2A, PDGFRA, DERA, KDM4A, ACP1, ERG, AP2S1, GHR, DYNLT1, HLF, MPIG6B, NOTCH1, PKP3, HIGD1B, CAPN10, DCUN1D4, COL1A1

Down-regulated or lower (158):
AASDHPPT, ACAA2, ACOT7, ACTR5, ADAM5, AGER, ANAPC5, ANKHD1, AOX1, APAF1, APBB2, API5, APOBEC1, APPBP2, ARAP3, ARHGDIB, ARHGEF17, ASB1, ASPN, ASTN1, ATP2A3, B3GALT1, B4GALT1, BAD, BAIAP3,
BCAR3, BCL6, BCLAF1, BIRC7, BNC2, BTRC, C14orf93, C2, CACNA1I, CAPNS1, CAPRIN1, CASKIN2, CASP3, CCDC28B, CCL18, CCL22, CD164, CD47, CD7, CDC16, CDC27, CDC6, CFLAR, CHD3, CHL1,
CLUL1, CNIH1, CNOT7, COPB2, COPZ1, COX7A2, COX7B, CRYBB1, CSGALNACT2, DAXX, DCAF16, DEGS1, DGCR8, DOCK6, DPF2, DSP, EFCAB14, EFHC1, EGFR, EID1, ELK4, ELMO1, ENOPH1, EPHA4, ETF1,
EVA1B, EYA2, FBN1, FBRS, FBXO38, FDFT1, FERMT2, FEZ2, FLAD1, GABRR2, GATA3, GNA11, GNAT1, GNPDA1, GORASP2, GP1BA, GPATCH3, GTF2A1, GUF1, GUSBP11, H2AC8, H2BC5, H2BC8, HESX1, HGF,
HROB, HYAL4, ID3, IDH1, IDH2, IFT74, IKBKE, IL16, IL1R1, IPO13, ITCH, JMJD6, KCND3, KCTD5, KIAA0509, KIAA0513, KLF15, LAGE3, LHCGR, LINC01565, LOC100170939, LOC100508797, LPGAT1, LSR, METTL4,
NALF2, NCAPD3, NENF, NOC2L, NR1H2, NRAS, OPLAH, OXCT1, P2RY14, PAFAH1B3, PCM1, PIK3C2B, PLEKHH3, POP4, PPFIBP2, PRKCI, PRUNE1, RAC2, RGS10, RHPN1-AS1, RPAP1, RPN1, SLF2, STAP2, STAT5B,
TALDO1, TANC2, USP14, XBP1, YRDC, ZSCAN12, ZYX, ZZEF1
